# paclitaxel homo sapiens gpl570 gse39042 chdir

Organism: Homo sapiens
Source: Enrichr library Drug Perturbations from GEO 2014
Set type: genes differentially expressed after treatment with a drug or compound
Resource: http://www.ncbi.nlm.nih.gov/geo/

Up-regulated or higher (2203):
1110051M20RIK, 5430407P10RIK, A730017C20RIK, AAAS, ABCA7, ABCB10, ABCB9, ABCC4, ABCC6, ABCD3, ABCE1, ABCG2, ABHD14A, ABHD17C, ABHD6, ABI2, ABLIM1, ACAA2, ACACA, ACAT2, ACER3, ACLY, ACO1, ACOT7, ACOT8,
ACOX1, ACOX2, ACP6, ACSF2, ACSL1, ACSL5, ACSS2, ACSS3, ACTR3, ACTR3B, ACYP1, ADA, ADAM19, ADAM8, ADAMTS3, ADCK2, ADCY3, ADCY9, ADD3, ADGRA3, ADGRF1, ADGRF5, ADGRG1, ADGRL1, ADGRL2,
ADIRF, ADRB2, AFAP1L1, AFAP1L2, AGAP1, AGAP2-AS1, AGBL5, AGFG2, AGPAT4, AGPAT5, AGPS, AHCYL1, AIF1L, AK1, AK3, AK3L1, AK4, AKAP1, AKAP12, AKT1, AKT2, AKT3, ALAD, ALDH1A3, ALDH1B1,
ALDH3A1, ALDH3A2, ALDH5A1, ALDOC, ALG10B, ALG14, ALG6, ALG8, AMACR, AMN1, AMOTL1, ANAPC15, ANGPTL2, ANGPTL4, ANK3, ANKH, ANKRD13C, ANKRD29, ANKRD54, ANKRD9, ANP32A, ANP32F, ANTXR2, ANXA11, AOPEP,
AP1M2, AP1S1, AP1S2, AP1S3, AP2A1, AP3B1, AP3M1, AP4S1, AP5S1, APBA2, APBB1, APC, APEH, APEX2, APLN, APMAP, APOA2, APOBEC3B, APOBEC3C, APOC1, APPL1, AQP3, ARAP3, ARB2A, ARF3,
ARGLU1, ARHGAP18, ARHGAP24, ARHGAP39, ARHGAP45, ARHGAP5, ARHGDIB, ARHGEF10, ARHGEF3, ARHGEF39, ARHGEF40, ARID2, ARL3, ARL4C, ARL5A, ARL6, ARL6IP5, ARL6IP6, ARLN, ARNT, ARNT2, ARPC1A, ARPP19, ARRB1, ARRB2,
ARSB, ARTN, ARV1, AS3MT, ASAH1, ASAP3, ASB2, ASB9, ASCC1, ASF1B, ASPHD1, ASTE1, ATAD2, ATAD5, ATF6, ATG10, ATP11A, ATP13A2, ATP1A1, ATP1B1, ATP2B4, ATP5IF1, ATP5MC1, ATP6V0A2, ATP6V0E2,
ATP8B1, ATPSCKMT, ATRIP, AU022252, AURKB, AZIN2, B3GALNT1, B3GLCT, B3GNT1, B3GNT9, B4GALT6, BACE2, BAG5, BAIAP2-DT, BAIAP2L1, BARD1, BATF3, BC051665, BC057079, BCCIP, BCL2, BCL3, BCL7C, BCL9, BCR,
BDNF, BFSP1, BICC1, BID, BIN1, BLM, BLOC1S1, BLVRA, BMP4, BMPR1A, BMPR2, BMS1, BNIP2, BOK, BOLA1, BORCS5, BPNT1, BRAT1, BRCA1, BRD3OS, BRI3BP, BRIP1, BRK1, BRMS1L, BST2,
BTBD2, BTBD7, BTD, C10orf90, C10orf95, C11orf24, C11orf71, C130074G19RIK, C130079G13RIK, C1orf21, C1orf216, C1orf53, C1R, C21orf58, C4orf46, CA12, CA2, CA9, CABLES1, CABLES2, CACNB3, CAD, CADM2, CALB2, CALHM2,
CALHM3, CALHM6, CALML4, CAMK1, CAMK2D, CAMK2N1, CAMK2N2, CAMK4, CAND1, CAP2, CAPN1, CARD10, CARHSP1, CARS2, CASD1, CASK, CASP2, CASP6, CASP8AP2, CAST, CASTOR1, CAT, CAV1, CAV2, CAVIN2,
CBX2, CBX5, CC2D2A, CCBE1, CCDC102A, CCDC106, CCDC190, CCDC28B, CCDC34, CCDC50, CCDC8, CCDC85B, CCDC88C, CCDC9B, CCHCR1, CCL28, CCND1, CCNE1, CCNE2, CCNF, CCRL2, CD302, CD320, CD47, CD59,
CD99L2, CDA, CDC25A, CDC42BPA, CDC42EP5, CDC42SE1, CDC45, CDC50A, CDC7, CDCA7, CDCA7L, CDCP1, CDH11, CDK1, CDK14, CDK2, CDK2AP1, CDK5, CDKN2C, CDON, CDS2, CDT1, CELF1, CELSR2, CEMIP,
CENPBD1P, CENPM, CENPO, CENPU, CENPV, CENPW, CEP15, CEP250, CEP41, CEP78, CERK, CFD, CFDP1, CFHR1, CFP, CHAF1A, CHAF1B, CHD3, CHD9, CHEK1, CHML, CHMP6, CHRAC1, CHRDL1, CHST14,
CHSY3, CIBAR1, CILK1, CIRBP, CKB, CKLF, CLCN4, CLEC3B, CLIC3, CLMN, CLSPN, CMC4, CMTM4, CMTM6, CMTM7, CNBD2, CNFN, CNN3, CNOT6L, CNOT7, CNOT9, CNPY2, CNPY3, CNTNAP1, CNTNAP3,
COL13A1, COL1A1, COL4A1, COL4A5, COL5A1, COL6A3, COLGALT2, COPB2, COQ4, CORO2A, COX16, COX18, COX7B, CPA4, CPLANE1, CPNE2, CPSF6, CPT1C, CRABP2, CRACR2B, CREBL2, CREBZF, CRIP2, CRISPLD1, CRTAP,
CRYBG1, CSDE1, CSF1, CSF1R, CSGALNACT1, CSNK2A1, CSPG5, CSRNP3, CSRP2, CST1, CST2, CST4, CSTF2T, CSTF3, CTC1, CTDSPL, CTDSPL2, CTF1, CTHRC1, CTNNBIP1, CTPS1, CTPS2, CTSB, CTSC, CTSH,
CTTN, CUL3, CXADR, CXCR4, CXXC5, CYB561A3, CYB5A, CYB5B, CYP1A1, CYP2R1, CYP4V2, CYRIB, DAGLA, DANCR, DAZAP2, DBI, DBP, DCAF6, DCK, DCLK1, DCLRE1B, DCPS, DCTPP1, DDAH1, DDB2,
DDHD2, DDR1, DDX11, DDX27, DDX3X, DDX46, DEF8, DENND11, DENND2A, DENND2D, DENND5B, DEPDC7, DEPP1, DERA, DESI2, DGAT2, DGCR8, DGKZ, DHCR24, DHCR7, DHFR, DHRS1, DHRS11, DHRS12, DHRS13,
DHX9, DIDO1, DIP2C, DISP2, DIXDC1, DKK3, DLD, DLEU1, DLG1, DLG3, DLG5, DLGAP4, DLK2, DMAC2L, DMBT1, DNA2, DNAAF5, DNAH5, DNAI4, DNAJC13, DNAJC21, DNAJC22, DNAJC5G, DNAJC9, DND1,
DNMBP, DNMT1, DNMT3A, DNPH1, DOCK1, DOCK10, DOCK5, DONSON, DPCD, DPF3, DPM3, DPP7, DPP8, DPY19L1, DPY19L2P2, DPY19L4, DPY30, DPYSL2, DRC9, DSC2, DSCC1, DSG2, DSN1, DSTN, DTL,
DTX3L, DTYMK, DUSP4, DUSP6, DUT, DYNC2I2, E030019B06RIK, E2F1, E2F2, E2F8, EBP, ECHDC3, ECM1, EDIL3, EDN1, EDNRB, EED, EEF1A2, EEF2K, EEIG2, EFEMP1, EFHC1, EFHD2, EFNA3, EFNA5,
EHF, EHMT2, EID1, EID2B, EIF1AX, EIF2AK1, EIF4E3, EIF4EBP2, EIF5B, ELAVL1, ELFN2, ELOVL6, EMB, EML4, EMP2, EMP3, EMSY, ENDOD1, ENDOG, ENO4, ENPP1, ENSA, ENTREP3, ENY2, EOGT,
EP400P1, EPB41L1, EPB41L4B, EPCAM, EPM2AIP1, EPS8L2, ERAP1, ERCC6L, ERG28, ERGIC2, ERI1, ERMP1, ETFB, ETV1, ETV4, EVL, EXO1, F12, F13A1, F2R, F2RL1, F8A3, FAABTP, FAAP20, FABP5,
FABP6, FADS1, FADS2, FAIM, FAM111A, FAM111B, FAM114A1, FAM120C, FAM161A, FAM162A, FAM168A, FAM171A1, FAM199X, FAM20B, FAM20C, FAM222B, FAM225B, FAM43A, FAM85A, FANCD2, FANCI, FANCL, FAR1, FARP1, FASN,
FAT4, FBP1, FBXL17, FBXL19, FBXL2, FBXO11, FBXO16, FBXO21, FBXO5, FBXO9, FCHO1, FDFT1, FDPS, FDXACB1, FEN1, FEZ2, FGD1, FGF1, FGFBP3, FGFR1OP2, FH, FHL1, FHOD1, FHOD3, FIBCD1,
FIG4, FILIP1L, FIS1, FITM2, FKBP15, FKBP1A, FKBP1B, FKBP5, FKBP7, FLJ22536, FLOT2, FLVCR1, FLVCR1-DT, FMC1, FMNL3, FN3KRP, FOXA2, FOXF2, FOXP1, FOXQ1, FRAT2, FRMD4A, FRMD4B, FRMD5, FSCN1,
FST, FTL, FUNDC1, FUT8, FUT8-AS1, FZD1, FZR1, G3BP1, GAB3, GABPB1-IT1, GADD45GIP1, GALK1, GALNT10, GALNT11, GALNT18, GALNT2, GALNT5, GALNT6, GAMT, GAPT, GAS2L1, GAS6, GATA3, GBP2, GCHFR,
GEMIN4, GEMIN6, GET1, GFOD3P, GGA2, GGCX, GGH, GGT1, GGTLC1, GINS1, GINS2, GINS3, GINS4, GLI3, GLIPR1, GLRB, GM2A, GMEB2, GMNN, GMPR, GNA15, GNAI1, GNAQ, GNB4, GNB5,
GNG11, GNG12, GNG2, GNL3L, GOLIM4, GPATCH11, GPD2, GPER1, GPR137C, GPR153, GPR161, GPR19, GPR39, GPRASP2, GPRC5C, GPRIN1, GPSM3, GRAMD1C, GRSF1, GSAP, GSEC, GSK3B, GSN, GSN-AS1, GSPT1,
GSTM1, GSTM2, GSTM3, GSTM4, GSTT2, GTF2I, GUCY1B1, GUSBP15, GXYLT2, GYS1, H2AJ, H2AX, H2AZ2, H2BW4P, H3P6, H4C3, H6PD, HACD1, HACD2, HACD3, HADH, HAS2, HAT1, HAUS1, HAUS5,
HAUS7, HAUS8, HBS1L, HCFC1R1, HCFC2, HCG_1749005, HDAC1, HDAC2, HDAC4, HDAC8, HDGFL3, HEATR3, HEG1, HELLS, HES1, HEXIM1, HEXIM2, HFE, HHIP, HHIP-AS1, HIP1, HIRIP3, HIVEP3, HLA-DMB, HLA-DPA1,
HLA-DRA, HLA-DRB1, HLA-DRB4, HLA-DRB5, HLTF, HMGA2, HMGB3, HMGB3P1, HMGCLL1, HMGCS1, HNMT, HNRNPA3, HNRNPD, HNRNPDL, HNRNPM, HNRNPR, HNRNPU, HNRPA3, HOMER3, HPS6, HPSE, HRCT1, HS3ST1, HSD3B7, HSDL2,
HSPA2, HSPA4, HSPB1, HTR7, HTRA1, HYAL2, IAH1, ICAM3, ICAM4, ICMT, ID1, IDH1-AS1, IDH2, IDI1, IER5L, IFI30, IFITM1, IFITM2, IFNLR1, IFT25, IFT57, IFT70B, IFT81, IGF2BP3, IGFBP1,
IGFBP3, IGFBP4, IGFBP7, IGFBPL1, IGFLR1, IKBKE, IKZF2, IL11, IL13RA1, IL17RD, ILDR2, ILF3, ILF3-DT, IMMP1L, IMPA2, INF2, INHBB, INPP5F, INPPL1, INSIG1, INTS11, IPO9, IQSEC1, IRS1, IRX5,
ISM1, ITGA1, ITGA10, ITGA6, ITGB1BP1, ITGB2, ITGB4, ITGB5, ITGB8, ITM2C, ITPKB, ITPRID2, ITSN1, JAZF1, JPH1, JPT1, JPT2, JRK, JUP, KANK1, KANK2, KAT2B, KAT6B, KATNAL1, KBTBD4,
KBTBD6, KBTBD7, KCNIP3, KCNN4, KCNS3, KCTD12, KCTD14, KDM2B, KDM5C, KHDC1, KHK, KIAA0930, KIAA1217, KIAA1755, KIF15, KIF3C, KLC1, KLHDC3, KLHDC8B, KLHL22, KLHL23, KLHL36, KLHL4, KLHL8, KLRC2,
KPNB1, KPTN, KRT10-AS1, KRT18, KRT7, KRT8, KRT80, KRTAP2-3, KYAT1, L2HGDH, LAIR2, LAMA3, LAMA5, LAMB1, LANCL1, LANCL2, LAPTM4B, LAPTM5, LARGE2, LDLRAP1, LDOC1, LEF1, LEPROT, LFNG, LGALSL,
LGR4, LIFR, LIG1, LIMCH1, LIMK1, LIMS1, LINC00261, LINC00472, LINC00526, LINC00667, LINC00673, LINC01588, LINC03040, LLGL2, LMBR1, LMF2, LMNB1, LMNB2, LMO7, LNPK, LOC100049716, LOC100093631, LOC100127888, LOC100128822, LOC100129034,
LOC100129069, LOC100129250, LOC100129502, LOC100130360, LOC100130837, LOC100132815, LOC100132884, LOC100132999, LOC100288092, LOC100288911, LOC100290215, LOC100310756, LOC100505501, LOC100505712, LOC100505730, LOC100505839, LOC100505946, LOC100506057, LOC100506100, LOC100506162, LOC100506377, LOC100506457, LOC100506713, LOC100506761, LOC100506828,
LOC100506847, LOC100506994, LOC100507005, LOC100507239, LOC100507315, LOC100507448, LOC100507463, LOC100507507, LOC100507516, LOC100507602, LOC100507773, LOC100509764, LOC100996579, LOC145783, LOC152217, LOC153684, LOC202181, LOC257396, LOC283070, LOC284801, LOC284926, LOC285359, LOC285835, LOC286009, LOC286052,
LOC340340, LOC344595, LOC400027, LOC439911, LOC439990, LOC440434, LOC63920, LOC645212, LOC648661, LOC652993, LOC654433, LOC728061, LOC728613, LOC728705, LOC729020, LOC729034, LOC729599, LOC729678, LOC729810, LOC729970, LOC730101, LOC730102, LOC730107, LOXL1, LOXL1-AS1,
LOXL4, LPAR1, LPAR2, LPCAT1, LPCAT2, LPCAT3, LPGAT1, LPXN, LRCH4, LRIG1, LRP5, LRP6, LRP8, LRRC37A4P, LRRC45, LRRC8C, LRRIQ3, LRRTM3, LSM11, LSM3, LSS, LTBP2, LTBP4, LXN, LYPD6,
LYSET, LZTS2, MACF1, MACIR, MACROH2A1, MAEL, MAG, MAGED1, MAGEE1, MAGEH1, MAGI1, MALL, MAMDC2, MAML2, MAMLD1, MAN1A2, MANEA, MANEAL, MANSC1, MAOA, MAP3K12, MAP3K6, MAP3K7, MAP4K2, MAPK11,
MAPK9, MAPKAP1, MARCHF6, MARCKS, MARCKSL1, MARVELD1, MAST3, MASTL, MB, MBNL1, MBNL3, MBOAT7, MBP, MBTPS2, MCAM, MCM10, MCM2, MCM3, MCM4, MCM5, MCM6, MCM7, MCMBP, MCUB, MDFIC,
MDK, ME3, MECOM, MED11, MED14, MEF2C, MEGF9, MELTF-AS1, MESP1, METTL21A, METTL26, METTL9, MEX3D, MFAP2, MFSD1, MFSD6, MGST2, MIB2, MICAL2, MID1, MIER3, MIMS2, MINDY1, MIR181A2HG, MIR21,
MIR210HG, MISP, MLH3, MLLT10, MLPH, MMAB, MMD, MMGT1, MMP16, MMP24, MNS1, MOCS2, MORC4, MORN4, MOSPD3, MPC2, MPDU1, MPG, MPHOSPH9, MPP4, MREG, MRI1, MRPL17, MRPL19, MRPL23,
MRPL27, MRPL36, MRPL41, MRPL42, MRPL51, MRPS14, MRPS22, MRPS34, MRPS6, MRS2, MRTFB, MSH2, MSH3, MSH6, MSI2, MSL1, MSRB2, MSRB3, MST1R, MTA3, MTCH2, MTCL1, MTCP1, MTFR2, MTHFD2L,
MTLN, MTMR1, MTMR2, MTR, MTSS1, MVD, MVK, MXRA7, MXRA8, MYBL2, MYCBP, MYH10, MYL6B, MYL9, MYLK, MYO10, MYO18A, MYO5B, MYO5C, MYRF, N28178, N4BP3, NAA16, NAA38, NAA80,
NAAA, NACC2, NAE1, NALCN, NANOS1, NAP1L5, NAPEPLD, NASP, NAT14, NAV1, NCAPD3, NCAPH2, NCBP1, NCKIPSD, NCOR2, NCS1, NDFIP1, NDP, NDRG3, NDST1, NDUFA13, NDUFA9, NDUFAF5, NDUFAF8, NDUFB2,
NDUFB7, NDUFC2, NDUFS1, NDUFS6, NDUFS8, NEK11, NEK3, NEK6, NES, NET1, NEURL1B, NEXN, NFIA, NFIB, NFIC, NFIX, NFRKB, NFYA, NFYB, NGEF, NHLRC2, NHS, NHSL3, NICOL1, NIN,
NIPSNAP1, NIPSNAP2, NIPSNAP3A, NLN, NLRP4A, NMB, NME3, NME4, NME7, NMNAT2, NMRAL1, NMT2, NMU, NNT, NOD1, NOL4L, NOX5, NPAS2, NPEPPS, NPR3, NPRL3, NR1H3, NR2F1, NR2F1-AS1, NR2F2,
NR2F6, NR3C2, NRBP2, NRDC, NREP, NRGN, NRM, NRROS, NRSN2, NSD1, NSD2, NT5DC1, NT5DC2, NT5DC3, NT5E, NTAN1, NTAQ1, NTHL1, NTM, NTPCR, NUAK1, NUBP1, NUCKS1, NUDT1, NUDT14,
NUDT15, NUDT16L1, NUDT16L2P, NUDT21, NUDT22, NUDT3, NUDT5, NUDT7, NUP155, NUP160, NUP85, OBSL1, OCEL1, OGFRL1, OLFML2A, OLMALINC, OPA1, OPN3, ORAI2, ORC1, OSBPL10, OSBPL1A, OSBPL3, OTUB1, OTUB2,
OTULINL, P2RY2, PABPC4L, PACSIN3, PAFAH1B3, PAGR1, PAK1, PANK1, PANK4, PAOX, PAPPA, PAPSS2, PAQR4, PAQR8, PARD3, PARP1, PARP3, PARP9, PARVA, PASK, PATZ1, PAXIP1, PBK, PBX1, PBX3,
PCBP4, PCCB, PCDH18, PCDH7, PCDHB10, PCDHB14, PCED1B, PCGF2, PCIF1, PCLAF, PCM1, PCNA, PCOLCE2, PCSK9, PCYOX1, PCYOX1L, PCYT2, PDCD2, PDE10A, PDE12, PDE1C, PDE4A, PDE4B, PDE7B, PDE8B,
PDGFC, PDGFRL, PDHA1, PDHB, PDK2, PDK3, PDLIM1, PDLIM3, PDLIM4, PDP2, PDSS1, PDZD8, PECAM1, PECR, PEG10, PER3, PET117, PEX11B, PEX13, PEX39, PFDN6, PFKL, PGAP3, PGCKA1, PGF,
PGK1, PGM5, PGM5-AS1, PGP, PGRMC2, PHACTR2, PHF10, PHF19, PHF20, PHKA1, PHLDA1, PHOSPHO2, PHTF1, PHTF2, PHYHD1, PIAS2, PIAS3, PIERCE1, PIERCE2, PIGB, PIGC, PIGCP1, PIGK, PIGM, PIGU,
PIGW, PIGX, PIK3C2B, PIK3CB, PIK3R2, PITPNC1, PITPNM3, PKIA, PKMYT1, PKN3, PLA2G12A, PLAT, PLBD1, PLCE1, PLCL2, PLD1, PLEKHA2, PLEKHA7, PLEKHB1, PLEKHG2, PLEKHG4, PLLP, PLPP2, PLPP3, PLPP4,
PLPPR2, PLS1, PLSCR4, PLXNA1, PLXNA4, PLXND1, PM20D2, PMEPA1, PMF1, PMPCA, PNKD, PNMA8A, PNN, PNPLA3, PNPO, POFUT4, POLA1, POLA2, POLD1, POLD3, POLE, POLE2, POLE4, POLH, POLR2L,
POLR3K, PON2, POP1, PPAT, PPFIA4, PPIA, PPID, PPIG, PPL, PPM1A, PPM1F, PPM1H, PPP1CB, PPP1R3E, PPP1R7, PPP2R1B, PPP2R5A, PPP2R5C, PPP2R5E, PPP3CA, PPP3CA-DT, PPP3CB, PPP6C, PRADC1, PRAG1,
PRCD, PRDX3, PREPL, PRICKLE1, PRICKLE2, PRIM1, PRKAR2B, PRKCA, PRKD3, PRKDC, PRKX, PRMT2, PRMT2IP, PRMT7, PRORP, PROS1, PRP4K, PRPF18, PRPS2, PRR16, PRR5L, PRR7, PRRT3-AS1, PRSS12, PRSS2,
PRSS23, PRSS3P2, PRSS55, PRTFDC1, PRXL2A, PRXL2B, PSD3, PSIP1, PSTK, PTGES, PTGR1, PTGR3, PTN, PTP4A2, PTPMT1, PTPN14, PTPN3, PTPN6, PTPRJ, PUDP, PXDN, PXMP2, PXMP4, PXN-AS1, PYCARD,
PYM1, PYROXD2, QPCT, RAB1B, RAB22A, RAB26, RAB27A, RAB27B, RAB38, RAB3D, RAB40B, RAB4A, RAB9B, RABEP2, RABEPK, RABL3, RAC3, RAD1, RAD18, RAD51, RAD51C, RAD51D, RAD54B, RAD54L, RAI1,
RAMP1, RANBP1, RANBP6, RAP1A, RAP1GAP2, RAP2B, RAPGEF5, RASSF2, RASSF4, RASSF5, RASSF7, RAVER2, RBBP4, RBBP7, RBBP8, RBBP9, RBFOX2, RBL1, RBM12, RBM15, RBM23, RBM8A, RBPMS, RCAN3, RCN2,
RCSD1, RDH11, RDM1, RDX, REEP1, REEP2, REEP6, REL, RER1, RFC1, RFC2, RFC3, RFC4, RFC5, RFXAP, RGCC, RGL1, RGS19, RGS4, RHOBTB1, RHOJ, RIBC2, RILP, RIMKLB, RIMS3,
RIN2, RIPK4, RITA1, RMI1, RMI2, RNASEH2A, RNASEH2B, RNASEH2C, RNASET2, RNF128, RNF182, RNF213, RNF40, RNFT2, RNGTT, RNLS, ROBO4, ROR1, RPA1, RPE, RPH3AL, RPL22L1, RPL23, RPL27A, RPL35,
RPP30, RPP38, RPP40, RPRD1A, RPS10-NUDT3, RPS15A, RPS24P2, RPS6KA1, RPS6KA2, RPS6KA4, RPUSD3, RRAGD, RRM1, RRM2, RTKN, RTL8C, RTN4IP1, RUNDC3B, RUNX2, RUSC1, RWDD4, S100A13, S100A2, S100A3, S100A4,
S100A5, S100A6, S100PBP, SAC3D1, SAMD1, SAMD10, SAMHD1, SAMM50, SANBR, SASH1, SBNO1, SCARA3, SCARNA15, SCD, SCD5, SCFD2, SCLY, SCN1B, SCN5A, SCNN1A, SCRN2, SCRN3, SDC1, SDC2, SDCBP2,
SDCCAG8, SEC62, SEH1L, SELENBP1, SELENON, SELENOT, SELENOW, SEMA3C, SEMA4D, SEMA6B, SENP2, SENP8, SEPHS1, SEPTIN11, SEPTIN6, SEPTIN7, SEPTIN8, SEPTIN9, SERBP1, SERGEF, SERPINA1, SERPINB9, SERPIND1, SERTAD4, SERTAD4-AS1,
SESTD1, SETD2, SFXN1, SGCB, SGSM2, SH2B3, SH3BGRL, SH3KBP1, SH3PXD2A, SH3TC2, SHC3, SHC4, SHFL, SHMT1, SHOX2, SHROOM3, SHTN1, SIGIRR, SIK2, SIMC1, SIN3B, SIPA1, SIPA1L1, SIVA1, SIX1,
SIX2, SKA3, SKP2, SLAIN2, SLBP, SLC16A5, SLC16A7, SLC18B1, SLC1A1, SLC20A1, SLC25A1, SLC25A12, SLC25A13, SLC25A14, SLC25A20, SLC25A23, SLC25A29, SLC25A37, SLC25A51, SLC27A3, SLC27A5, SLC29A1, SLC29A2, SLC2A12, SLC2A4RG,
SLC2A6, SLC33A2, SLC35A4, SLC35B2, SLC35B4, SLC37A2, SLC37A4, SLC38A10, SLC38A4, SLC39A4, SLC39A8, SLC44A1, SLC4A11, SLC4A4, SLC5A3, SLC6A1, SLC9A1, SLC9A3-OT1, SLC9A5, SLC9A7, SLCO4A1, SLCO4C1, SLF1, SLF2, SLFN13,
SLITRK5, SMAD2, SMAD3, SMAD5, SMAD9, SMAP2, SMARCA1, SMARCA2, SMARCC2, SMARCD3, SMARCE1, SMC1A, SMC2, SMC3, SMCO4, SMURF1, SMURF2, SNAPIN, SNRNP25, SNRNP35, SNRNP70, SNRPA1, SNRPF, SNTA1, SNTB2,
SNU13, SNX10, SNX27, SNX7, SOCS2, SON, SORBS2, SORBS3, SORD, SORL1, SOX12, SOX4, SOX9, SP110, SPAG4, SPC24, SPC25, SPDEF, SPEN-AS1, SPHAR, SPICE1, SPIN4, SPIRE2, SPOCD1, SPRED1,
SPRY1, SPRYD4, SPTLC3, SQLE, SRD5A1, SRPX, SSBP2, SSBP4, SSPN, SSX2IP, ST18, ST3GAL4, ST3GAL5, ST7L, STAU2, STEAP3, STIMATE, STMN1, STMN3, STMP1, STN1, STOM, STRA13, STRBP, STRN,
STS, STX10, STX4, STXBP4, SUB1, SUCLA2, SUFU, SUMF1, SUMO3, SUPT16H, SUSD1, SUSD3, SUV39H2, SVBP, SVIP, SWSAP1, SYNC, SYNCRIP, SYNE2, SYNGR1, SYNJ2, SYNJ2BP, SYNM, SYTL2, SYTL4,
TACSTD2, TAF6L, TAF9B, TAGLN2, TANC1, TARBP1, TARDBP, TASOR, TBC1D1, TBC1D14, TBC1D2B, TBC1D4, TBC1D8, TBCD, TBL1X, TBXAS1, TCAF1, TCAG7.1314, TCEA3, TCEAL1, TCF19, TCF3, TCF7L2, TCFL5, TCN1,
TCTN1, TDRD3, TEAD2, TECR, TEDC2, TENT5C, TFAP2C, TFB1M, TFCP2L1, TFDP1, TFDP2, TFEB, TGFA, TGFB1, TGFB2, TGFBI, TGFBR3, TGIF2, TGM2, TGOLN2, THBS1, THEM6, TIA1, TIAM1, TIAM2,
TIGD7, TIMELESS, TIMM21, TIMP3, TIPIN, TK1, TLCD1, TLCD4, TLE3, TLE5, TM2D1, TM4SF1, TM7SF2, TM7SF3, TM9SF3, TMCO6, TMED1, TMED4, TMED8, TMEM106C, TMEM107, TMEM109, TMEM120A, TMEM139, TMEM14A,
TMEM158, TMEM160, TMEM163, TMEM164, TMEM165, TMEM168, TMEM170B, TMEM171, TMEM177, TMEM191A, TMEM200B, TMEM201, TMEM223, TMEM237, TMEM248, TMEM25, TMEM39B, TMEM44, TMEM53, TMEM54, TMEM60, TMEM64, TMEM68, TMEM69, TMEM87B,
TMEM92, TMEM97, TMPO, TMPO-AS1, TMT1A, TMTC4, TNFAIP2, TNFRSF10D, TNFRSF1B, TNFRSF21, TNFSF12, TNFSF12-TNFSF13, TNIK, TNNT1, TNS1, TNS2, TNS3, TNS4, TOP2A, TOPBP1, TOR1A, TOR3A, TOX, TOX2, TPD52,
TPGS2, TPM3, TRA, TRA2B, TRAC, TRD, TREML4, TRERF1, TREX1, TRIB2, TRIM14, TRIM34, TRIM45, TRIM6-TRIM34, TRIM65, TRIM9, TRIR, TRRAP, TSEN2, TSEN34, TSLIG3B, TSNARE1, TSPAN14, TSPAN4, TSPAN6,
TSPAN8, TSPAN9, TTC39C, TTLL12, TTLL5, TTYH3, TUBGCP4, TUBGCP5, TUSC1, TXNL4A, TYMS, TYW2, UACA, UBAC1, UBASH3B, UBE2D4, UBE2E3, UBE2I, UBE4B, UBL3, UBR7, UCN2, UCP2, UGT8, UHRF1,
UNC13B, UNC93B1, UNG, UQCC2, UQCC5, URI1, USB1, USP12, USP30, USP31, USP46, USP48, USP6NL, USP7, UXS1, VAMP8, VAPA, VDR, VEGFB, VIPR1, VKORC1, VMA21, VOPP1, VPS13A, VPS26B,
VPS37A, VPS41, VSIG10, VSTM2L, VTI1B, VWA1, WASF3, WDHD1, WDR36, WDR4, WDR5B, WDR76, WFDC10B, WFDC3, WIPF1, WLS, WNK3, WNT3, WNT7B, WSB2, WT1, WWC1, WWC3, WWTR1, XPA,
XPR1, XRCC1, XRCC3, XYLT2, ZBED11, ZBED3, ZBTB10, ZBTB26, ZC3HAV1L, ZC4H2, ZCCHC24, ZDHHC14, ZDHHC2, ZDHHC20, ZEB1-AS1, ZFP280D, ZFP959, ZFPM2, ZFYVE16, ZGPAT, ZHX3, ZMAT3, ZMYM3, ZMYND11, ZNF140,
ZNF148, ZNF180, ZNF248, ZNF341, ZNF362, ZNF367, ZNF395, ZNF436-AS1, ZNF488, ZNF510, ZNF511, ZNF512, ZNF532, ZNF576, ZNF580, ZNF618, ZNF652, ZNF674-AS1, ZNF703, ZNF706, ZNF709, ZNF788P, ZNF792, ZNF826P, ZNF827,
ZNRF1, ZSCAN4, ZYG11B

Study: GSE39042
